Organism: Homo sapiens
Source: Enrichr library LINCS L1000 Chem Pert
Set type: genes differentially expressed after treatment with a drug or compound
Resource: https://clue.io/

Up-regulated or higher (75):
PATJ, ADH5, AVEN, CYP51A1, EID1, CUL4B, PLEKHH3, HUNK, CFAP68, BNIP3, B3GNT3, CADM4, SLCO5A1, P2RY2, KERA, NRIP3, OSBPL7, TM4SF1, LY75, TJAP1, NRG1, AKAP13, PAX8, EHD2, CXCR5,
NPR1, ID4, KDM4A, APBB1, HSPG2, GLO1, PRPH, TBC1D1, SNCA, ITPR1, DMWD, ITGA2B, EPOR, RASA1, PSORS1C2, TCP11L1, SPICE1, DNAJB2, PIP4K2A, GNG5, EPS15, FBXO9, INO80B, SIGLEC8, NUDT18,
PWP1, DIMT1, PIP, ARIH1, KRT10, MARS1, GSAP, ITGB2, PDE4DIP, H2BC8, PRR14, ATP6V0E1, ANK1, APAF1, RTN3, ITCH, SYNRG, TAPBPL, IDH3B, GPR63, AOX1, SPIDR, NFIB, TMEM106C, HUS1

Down-regulated or lower (116):
ATXN7L1, CA12, AQP1, EED, BCAT1, CNTLN, ESRRA, FAM215A, LYRM1, CACNB1, SGF29, GTF2A1, CDC23, KIAA0753, MYL9, ABI2, DOK4, ZPBP, GFI1B, ZSCAN12, ABCA3, CEP135, ANKRD2, CLDN9, FOXJ3,
KNOP1, HROB, GFER, HLF, AP1M2, HCG4, GMIP, STAT5B, BOP1, KIFBP, GRK3, RPN1, RAC2, CD24, FRAT2, CCDC81, DAXX, IGFBP1, ARMC8, TFDP1, GNAS, ARHGEF40, ANXA5, ZZEF1, CDKL5,
SH3BP5, FERMT2, JMJD6, CES3, COL5A1, CD86, GP2, ANKRD36BP2, ILK, CD47, CLDN7, BTN3A1, TIMM17B, BCL10, CPNE6, CENPA, AURKA, CHD3, ANXA2, GRN, CIB2, CHIC2, ZC2HC1C, ZNF783, CFLAR,
ZNHIT2, ASB1, CDH18, ABCG4, BTC, MICALL1, FRAT1, COL4A6, DPY19L2P2, SACK1E, FDFT1, AMZ2, PSME2, ESS2, ZSCAN16, CNIH1, ATP5MJ, ACTB, DHRS12, CCL19, OXCT1, TMEM258, HLA-DMA, BCL7A, HEBP1,
ATP8B4, DSP, COG7, ELK4, EGFR, BICD2, DEGS1, CASP3, HLTF, ZYX, QTMAN, ATP6V0A2, CREB3L1, CD84, KLHL21, DUSP3

Gene list: CPC014 PC3 24H-ei-195-10.0
